Organism: Homo sapiens
Source: Enrichr library LINCS L1000 Chem Pert
Set type: genes differentially expressed after treatment with a drug or compound
Resource: https://clue.io/

Up-regulated or higher (96):
AARS1, ABCF2, ACOX1, ADAM17, AK2, ALCAM, ALDH1L1, APMAP, APOE, APOOL, ARHGDIA, ARIH1, ATRX, ATXN2L, AVIL, B9D2, BHLHE40, CA4, CAD, CASP6, CCL17, CD40, CD58, CDH3, CEP104,
CEP43, CEP72, CLASP2, CLN5, CLN8, CTBP2, CTNNAL1, CTSE, CTSS, CTTN, DGCR6L, DLEC1, DNASE1L2, DPT, DYRK2, ELP4, ENDOU, FOXC2, FRS2, FZD9, GABPB1, GBE1, GTPBP8, HDAC6, HGD,
HLA-DRA, HNRNPA3, HSPA1L, IFNGR1, IFNW1, IREB2, IRF1, ITGA2B, ITGB2, ITPR1, KCNK5, KCNQ2, KCTD7, KDM4A, KLHL9, LARP1, LILRB3, MAPRE3, MFNG, MLEC, NMRK1, NOX4, NR4A3, OR10J1, PPFIBP2,
PPIA, PRAMEF11, PRDM16, PRR14, PSMD9, PTPN21, RADX, ST8SIA3, TAF6, TAX1BP1, TBC1D1, TCF12, TCTA, TGM2, TMEM230, TMEM50A, TSKU, UGCG, XIST, YIPF1, ZNF329

Down-regulated or lower (95):
ADH5, AGRN, AGTR1, AGTR2, AKAP13, AKT1, ALDH6A1, ANGPT2, AP3D1, APC2, ARL4C, ASRGL1, ASS1, BIN1, BMP15, BRD7, BTC, BUB1, BZW1, C9, CAT, CD69, CDK10, CDKN2D, CFLAR,
CHD3, CHEK1, CLASP2, CLPP, COL6A1, COLGALT2, CORIN, CPS1, CPS1-IT1, CROCC, CRYZL1, CTNND1, CYB5R4, DAG1, DDX6, DEPDC5, DHDDS, DOK4, DR1, DSP, EBF2, EIF3M, EIF4ENIF1, ELK4, EPHB3,
EPS8L2, ERG, ESS2, EVA1B, EXT2, FANCI, FCAR, FLOT1, GATA4, GRID2, GRN, HABP4, HCG4, HDC, HFE, HLA-DOB, ITGB4, KLK10, LIMS1, MAP2K2, ME2, MEIS3P1, MTMR7, NBR1, NCR3,
NKAPD1, NPM1, NRG1, P4HA2, PGRMC1, PPP6R1, PRKACA, PTK2B, RAB11B, REX1BD, RIGI, RSRP1, STIMATE, TIMP2, TKFC, ZSCAN12, ZSCAN16, ZSCAN2, ZYX, ZZEF1

Set: CPC007 HA1E 24H-wortmannin-10.0
